Lumateperone (tosylate)_SNU-1
Homo sapiens, Harmonizome dataset Tahoe Therapeutics Tahoe 100M Perturbation Atlas

Lumateperone (tosylate) perturbation in SNU-1 cell line (Tahoe Therapeutics)

Set type: drug perturbation
Association: gene-drug perturbation associations by differential expression of gene following drug perturbation
Measurement: gene expression by RNA-seq

Increased expression (100):
PDE4D, ZNF608, EGFR, EZR, PDGFC, PRELID2, HDAC9, TEAD1, ECT2, POTEF, EFNA5, AHCYL2, ENO2, HIVEP2, SMYD3, FNIP1, CITED2, HSP90AA1, SFPQ, DSCAM, SOX6, SLC38A2, DYNC1H1, SPTAN1, CREBBP,
NPAS2, CNOT1, TBL1XR1, NQO1, YAP1, PDE4B, SDK1, ZNF644, CUL3, RAB27B, SLC9D1, MED13, EXT1, SMAD3, RPL3, GLI3, ZNF217, SLC7A1, BCKDHB, VMP1, PITPNB, TCF7L2, SPATS2L, AFDN, ZNF638,
TTC3, PHC3, TXNRD1, TSC22D1, MAP4K4, MBNL1, ATP9B, ZNF148, PRDX2, GALNT5, WASHC4, SRSF6, UBR5, ANKMY2, USP34, ZEB1, PFN1, MYEOV, FER1L6, ASXL2, DST, BRD2, CACNB4, KLF3, TRIM24,
ATM, PMM2, HSP90AB1, SMAD6, NFE2L2, GSK3B, FAM91A1, TRRAP, AATF, CENPE, CELF1, KIF4A, PTCD3, HUWE1, UTY, CREB5, SAMD4A, CARD16, HNRNPDL, PCBP2, HNRNPH1, STRN3, TARS1, SPRY2, WNK1

Decreased expression (100):
- PTMA (prothymosin alpha)
- BMP10 (bone morphogenetic protein 10)
- AHNAK (AHNAK nucleoprotein)
- CPED1 (cadherin like and PC-esterase domain containing 1)
- RBMS3 (RNA binding motif single stranded interacting protein 3)
- INPP4B (inositol polyphosphate-4-phosphatase type II B)
- DLG1 (discs large MAGUK scaffold protein 1)
- TMSB4X (thymosin beta 4 X-linked)
- TNFRSF11B (TNF receptor superfamily member 11b)
- TPT1 (tumor protein, translationally-controlled 1)
- TM4SF1 (transmembrane 4 L six family member 1)
- CALM2 (calmodulin 2)
- GAPDH (glyceraldehyde-3-phosphate dehydrogenase)
- HSPA5 (heat shock protein family A (Hsp70) member 5)
- ERO1A (endoplasmic reticulum oxidoreductase 1 alpha)
- SSBP2 (single stranded DNA binding protein 2)
- MSI2 (musashi RNA binding protein 2)
- MINDY2 (MINDY lysine 48 deubiquitinase 2)
- NEBL (nebulette)
- KPNB1 (karyopherin subunit beta 1)
- MTHFD1L (methylenetetrahydrofolate dehydrogenase (NADP+ dependent) 1 like)
- B3GALT1 (beta-1,3-galactosyltransferase 1)
- UNC13A (unc-13 homolog A)
- RHOA (ras homolog family member A)
- MKI67 (marker of proliferation Ki-67)
- RPL34 (ribosomal protein L34)
- STAT1 (signal transducer and activator of transcription 1)
- FLNB (filamin B)
- ARL6IP1 (ARL6 interacting reticulophagy regulator 1)
- RAB6A (RAB6A, member RAS oncogene family)
- RLF (RLF zinc finger)
- NAP1L1 (nucleosome assembly protein 1 like 1)
- SCD (stearoyl-CoA desaturase)
- HSPA9 (heat shock protein family A (Hsp70) member 9)
- RPL4 (ribosomal protein L4)
- PABPC1 (poly(A) binding protein cytoplasmic 1)
- S100A6 (S100 calcium binding protein A6)
- GNAS (GNAS complex locus)
- CCND1 (cyclin D1)
- SFMBT1 (Scm like with four mbt domains 1)
- BCOR (BCL6 corepressor)
- ENOX1 (ecto-NOX disulfide-thiol exchanger 1)
- EML4 (EMAP like 4)
- RPL26 (ribosomal protein L26)
- RPL35A (ribosomal protein L35a)
- P4HA1 (prolyl 4-hydroxylase subunit alpha 1)
- PDE7B (phosphodiesterase 7B)
- ARL4C (ARF like GTPase 4C)
- LDHA (lactate dehydrogenase A)
- HLA-B (major histocompatibility complex, class I, B)
- EXOC6B (exocyst complex component 6B)
- ALDH1A2 (aldehyde dehydrogenase 1 family member A2)
- EIF4A2 (eukaryotic translation initiation factor 4A2)
- YWHAE (tyrosine 3-monooxygenase/tryptophan 5-monooxygenase activation protein epsilon)
- MED13L (mediator complex subunit 13L)
- EBNA1BP2 (EBNA1 binding protein 2)
- BIRC6 (baculoviral IAP repeat containing 6)
- ZMYND8 (zinc finger MYND-type containing 8)
- FAF1 (Fas associated factor 1)
- SEPTIN9 (septin 9)
- CYB5B (cytochrome b5 type B)
- ZNF609 (zinc finger protein 609)
- RPS6 (ribosomal protein S6)
- MATR3 (matrin 3)
- EVI5 (ecotropic viral integration site 5)
- GBE1 (1,4-alpha-glucan branching enzyme 1)
- ITGA10 (integrin subunit alpha 10)
- RPL5 (ribosomal protein L5)
- QKI (QKI, KH domain containing RNA binding)
- SMNDC1 (survival motor neuron domain containing 1)
- RPS25 (ribosomal protein S25)
- RPS8 (ribosomal protein S8)
- WSB1 (WD repeat and SOCS box containing 1)
- DSTN (destrin, actin depolymerizing factor)
- RPS24 (ribosomal protein S24)
- NFIA (nuclear factor I A)
- TCF12 (transcription factor 12)
- TAOK1 (TAO kinase 1)
- DIAPH3 (diaphanous related formin 3)
- ADAR (adenosine deaminase RNA specific)
- CRIM1 (cysteine rich transmembrane BMP regulator 1)
- HNRNPK (heterogeneous nuclear ribonucleoprotein K)
- NCOR1 (nuclear receptor corepressor 1)
- ZNF106 (zinc finger protein 106)
- RIGI (RNA sensor RIG-I)
- PARP14 (poly(ADP-ribose) polymerase family member 14)
- DENND1A (DENN domain containing 1A)
- PTTG1IP (PTTG1 interacting protein)
- RPL37 (ribosomal protein L37)
- GLI2 (GLI family zinc finger 2)
- KMT2E (lysine methyltransferase 2E (inactive))
- TPM4 (tropomyosin 4)
- NT5C2 (5'-nucleotidase, cytosolic II)
- PLXNA2 (plexin A2)
- CD47 (CD47 molecule)
- PGK1 (phosphoglycerate kinase 1)
- NAMPT (nicotinamide phosphoribosyltransferase)
- USP3 (ubiquitin specific peptidase 3)
- KDM3B (lysine demethylase 3B)
- GPHN (gephyrin)
